Gene list: CPC001 VCAP 24H-angiogenesis inhibitor-10.0
Species: Homo sapiens
Database: Enrichr library LINCS L1000 Chem Pert
Set type: genes differentially expressed after treatment with a drug or compound
Resource: https://clue.io/

Up-regulated or higher (14):
HMOX1, DTNA, ZSCAN18, CCDC144A, PTMA, PRDM16, BTF3P11, DCAF11, HNRNPR, NCAPD2, ZSCAN2, ZNF821, HAVCR1, MCUR1

Down-regulated or lower (10):
BRCA2 FN1 COL11A2 ASGR2 BSPRY APOC4 FERMT2 BAHD1 CLCNKB ADGRB1
